# Epirubicin (hydrochloride)_AsPC-1

Organism: Homo sapiens
Source: Harmonizome dataset Tahoe Therapeutics Tahoe 100M Perturbation Atlas
Set type: drug perturbation
Association: gene-drug perturbation associations by differential expression of gene following drug perturbation
Measurement: gene expression by RNA-seq

Epirubicin (hydrochloride) perturbation in AsPC-1 cell line (Tahoe Therapeutics)

Increased expression (100):
FTH1, RPS2, HSPA8, EEF1A1, SMAD3, EEF2, RPS12, PCBP2, GLS2, RPS6, NAMPT, POLR2A, CCNL1, SLC20A1, RPS3, TOP1, FLNA, ABTB2, TPM3, CEACAM1, PPP1R15A, HSP90AB1, HNRNPA1, SERTAD2, YWHAG,
NAP1L1, RPL4, TXNRD1, IPO7, LUC7L3, EEF1G, RTN4, TNIP1, ARHGAP26, SLC25A3, TEAD1, PNN, UACA, ANKZF1, RPS8, ITGB4, BCL9L, TNFRSF6B, TLN1, ATP13A3, LMTK2, YAP1, EIF4H, RPL13A, DOCK5,
SF1, CAPN2, ARID4B, PRRC2C, KDM6A, FGFR1, HLA-A, RPS7, MNMIP1, ITPR3, SLCO4A1, PGAM4, ANO6, WLS, TRIO, TUFT1, MYH9, TUBA1B, RPL21, TMA7, BRD2, RPL5, AREG, RNF19B, PLEC,
BAZ2A, WDR43, B3GNT5, RACK1, DUSP4, HIVEP2, HDGF, EPAS1, HKDC1, AGRN, CDC25B, LENG8, NOS1AP, RPS17, HMGB2, HSP90AA1, WNK1, HMGCS1, NFE2L1, CAMTA1, SLC6A8, BTAF1, PFKFB3, CHD1, AXL

Decreased expression (100):
- SMURF1 (SMAD specific E3 ubiquitin protein ligase 1)
- LMO7 (LIM domain 7)
- ARPC1A (actin related protein 2/3 complex subunit 1A)
- CD55 (CD55 molecule (Cromer blood group))
- IGFBP3 (insulin like growth factor binding protein 3)
- ITGB1 (integrin subunit beta 1)
- TMSB10 (thymosin beta 10)
- F3 (coagulation factor III, tissue factor)
- ITGA2 (integrin subunit alpha 2)
- FLNB (filamin B)
- EGFR (epidermal growth factor receptor)
- BAIAP2L1 (BAR/IMD domain containing adaptor protein 2 like 1)
- ERO1A (endoplasmic reticulum oxidoreductase 1 alpha)
- ARPC1B (actin related protein 2/3 complex subunit 1B)
- DHRS9 (dehydrogenase/reductase 9)
- AHNAK (AHNAK nucleoprotein)
- AKAP12 (A-kinase anchoring protein 12)
- TPT1 (tumor protein, translationally-controlled 1)
- LAMB3 (laminin subunit beta 3)
- PGK1 (phosphoglycerate kinase 1)
- LAMA4 (laminin subunit alpha 4)
- YWHAZ (tyrosine 3-monooxygenase/tryptophan 5-monooxygenase activation protein zeta)
- RABGEF1 (RAB guanine nucleotide exchange factor 1)
- S100A10 (S100 calcium binding protein A10)
- ANXA2 (annexin A2)
- HSPA5 (heat shock protein family A (Hsp70) member 5)
- ITPRID2 (ITPR interacting domain containing 2)
- MBOAT2 (membrane bound glycerophospholipid O-acyltransferase 2)
- HSP90B1 (heat shock protein 90 beta family member 1)
- PTMA (prothymosin alpha)
- VCAN (versican)
- CD2AP (CD2 associated protein)
- GFPT1 (glutamine--fructose-6-phosphate transaminase 1)
- UBC (ubiquitin C)
- FERMT1 (FERM domain containing kindlin 1)
- DIAPH2 (diaphanous related formin 2)
- LDHA (lactate dehydrogenase A)
- DSG2 (desmoglein 2)
- EMP1 (epithelial membrane protein 1)
- VIM (vimentin)
- EZR (ezrin)
- UBE2H (ubiquitin conjugating enzyme E2 H)
- RALGPS2 (Ral GEF with PH domain and SH3 binding motif 2)
- LPGAT1 (lysophosphatidylglycerol acyltransferase 1)
- NPSR1 (neuropeptide S receptor 1)
- SLC35F3 (solute carrier family 35 member F3)
- RAD21 (RAD21 cohesin complex component)
- TRRAP (transformation/transcription domain associated protein)
- SACK1A (scaffolding CK1 anchoring protein A)
- PDE4D (phosphodiesterase 4D)
- CALU (calumenin)
- POTEF (POTE ankyrin domain family member F)
- RAB1A (RAB1A, member RAS oncogene family)
- PITPNC1 (phosphatidylinositol transfer protein cytoplasmic 1)
- FBXO11 (F-box protein 11)
- PERP (p53 apoptosis effector related to PMP22)
- HMGA1 (high mobility group AT-hook 1)
- STK39 (serine/threonine kinase 39)
- ARF4 (ARF GTPase 4)
- BIRC6 (baculoviral IAP repeat containing 6)
- SKAP2 (src kinase associated phosphoprotein 2)
- EPS8 (EGFR pathway substrate 8, signaling adaptor)
- SBF2 (SET binding factor 2)
- ATP2B4 (ATPase plasma membrane Ca2+ transporting 4)
- GREB1L (GREB1 like retinoic acid receptor coactivator)
- S100A6 (S100 calcium binding protein A6)
- TXNIP (thioredoxin interacting protein)
- AKAP9 (A-kinase anchoring protein 9)
- KCNK1 (potassium two pore domain channel subfamily K member 1)
- LPP (LIM domain containing preferred translocation partner in lipoma)
- LAMC2 (laminin subunit gamma 2)
- PJA2 (praja ring finger ubiquitin ligase 2)
- NDRG1 (N-myc downstream regulated 1)
- CAP1 (cyclase associated actin cytoskeleton regulatory protein 1)
- ARHGAP42 (Rho GTPase activating protein 42)
- ARPC2 (actin related protein 2/3 complex subunit 2)
- SLC38A2 (solute carrier family 38 member 2)
- KLF6 (KLF transcription factor 6)
- ANKIB1 (ankyrin repeat and IBR domain containing 1)
- KDM3A (lysine demethylase 3A)
- INPP4B (inositol polyphosphate-4-phosphatase type II B)
- ZMYND8 (zinc finger MYND-type containing 8)
- GPRC5A (G protein-coupled receptor class C group 5 member A)
- RAP1B (RAP1B, member of RAS oncogene family)
- MAML2 (mastermind like transcriptional coactivator 2)
- DIAPH1 (diaphanous related formin 1)
- SEC31A (SEC31 homolog A, COPII component)
- RICTOR (RPTOR independent companion of MTOR complex 2)
- RASAL2 (RAS protein activator like 2)
- KLK10 (kallikrein related peptidase 10)
- ESYT2 (extended synaptotagmin 2)
- PSD3 (pleckstrin and Sec7 domain containing 3)
- RABGAP1L (RAB GTPase activating protein 1 like)
- FUT8 (fucosyltransferase 8)
- TMBIM1 (transmembrane BAX inhibitor motif containing 1)
- SMC3 (structural maintenance of chromosomes 3)
- CANX (calnexin)
- SP100 (SP100 nuclear body protein)
- ACTN4 (actinin alpha 4)
- FNDC3B (fibronectin type III domain containing 3B)
